# LJP005 MDAMB231 3H-trametinib-0.37

Organism: Homo sapiens
Source: Enrichr library LINCS L1000 Chem Pert
Set type: genes differentially expressed after treatment with a drug or compound
Resource: https://clue.io/

Up-regulated or higher (37):
- ATMIN (ATM interactor)
- LSM5 (LSM5 homolog, U6 small nuclear RNA and mRNA degradation associated)
- ENPP2 (ectonucleotide pyrophosphatase/phosphodiesterase 2)
- PRDX2 (peroxiredoxin 2)
- TSPAN7 (tetraspanin 7)
- NUPR1 (nuclear protein 1, transcriptional regulator)
- C1QB (complement C1q B chain)
- YBX3 (Y-box binding protein 3)
- PIK3C2B (phosphatidylinositol-4-phosphate 3-kinase catalytic subunit type 2 beta)
- RXRA (retinoid X receptor alpha)
- SNX13 (sorting nexin 13)
- NMU (neuromedin U)
- EPHX1 (epoxide hydrolase 1)
- ZMIZ1 (zinc finger MIZ-type containing 1)
- HSPA1A (heat shock protein family A (Hsp70) member 1A)
- CDKN1B (cyclin dependent kinase inhibitor 1B)
- NEO1 (neogenin 1)
- ARG2 (arginase 2)
- PXDN (peroxidasin)
- BAMBI (BMP and activin membrane bound inhibitor)
- BGN (biglycan)
- DNAJB2 (DnaJ heat shock protein family (Hsp40) member B2)
- GADD45B (growth arrest and DNA damage inducible beta)
- NFKBIA (NFKB inhibitor alpha)
- DHCR24 (24-dehydrocholesterol reductase)
- CLU (clusterin)
- ASS1 (argininosuccinate synthase 1)
- MAOB (monoamine oxidase B)
- HLA-DQA1 (major histocompatibility complex, class II, DQ alpha 1)
- SPINT2 (serine peptidase inhibitor, Kunitz type 2)
- SH3BP5 (SH3 domain binding protein 5)
- SPARCL1 (SPARC like 1)
- PTGDS (prostaglandin D2 synthase)
- ID2 (inhibitor of DNA binding 2)
- ID3 (inhibitor of DNA binding 3)
- TNS1 (tensin 1)
- LIMCH1 (LIM and calponin homology domains 1)

Down-regulated or lower (85):
- CDV3 (CDV3 homolog)
- ASCL1 (achaete-scute family bHLH transcription factor 1)
- LRRC17 (leucine rich repeat containing 17)
- LAMC2 (laminin subunit gamma 2)
- IER2 (immediate early response 2)
- ACOX2 (acyl-CoA oxidase 2)
- CEACAM1 (CEA cell adhesion molecule 1)
- KRT23 (keratin 23)
- PHLDA2 (pleckstrin homology like domain family A member 2)
- IER3 (immediate early response 3)
- NTRK2 (neurotrophic receptor tyrosine kinase 2)
- STX1A (syntaxin 1A)
- FOSL1 (FOS like 1, AP-1 transcription factor subunit)
- ADRB2 (adrenoceptor beta 2)
- ALDOB (aldolase, fructose-bisphosphate B)
- UGT2B28 (UDP glucuronosyltransferase family 2 member B28)
- VCAN (versican)
- AREG (amphiregulin)
- HOMER1 (homer scaffold protein 1)
- MAFF (MAF bZIP transcription factor F)
- ETV1 (ETS variant transcription factor 1)
- EPHA2 (EPH receptor A2)
- SPRY4 (sprouty RTK signaling antagonist 4)
- TFF1 (trefoil factor 1)
- EGR3 (early growth response 3)
- PROM1 (prominin 1)
- KCNJ15 (potassium inwardly rectifying channel subfamily J member 15)
- DUSP5 (dual specificity phosphatase 5)
- NT5E (5'-nucleotidase ecto)
- MCL1 (MCL1 apoptosis regulator, BCL2 family member)
- KLF4 (KLF transcription factor 4)
- DUSP4 (dual specificity phosphatase 4)
- TNFRSF12A (TNF receptor superfamily member 12A)
- SRPX2 (sushi repeat containing protein X-linked 2)
- UGT2B15 (UDP glucuronosyltransferase family 2 member B15)
- SOX9 (SRY-box transcription factor 9)
- CXCL8 (C-X-C motif chemokine ligand 8)
- AZGP1 (alpha-2-glycoprotein 1, zinc-binding)
- KLF6 (KLF transcription factor 6)
- CCND1 (cyclin D1)
- PTHLH (parathyroid hormone like hormone)
- EIF5A (eukaryotic translation initiation factor 5A)
- PLAU (plasminogen activator, urokinase)
- HOXB7 (homeobox B7)
- SRPX (sushi repeat containing protein X-linked)
- PIP (prolactin induced protein)
- MYC (MYC proto-oncogene, bHLH transcription factor)
- GPM6B (glycoprotein M6B)
- TMEM158 (transmembrane protein 158)
- HOXB2 (homeobox B2)
- LIF (LIF interleukin 6 family cytokine)
- PMAIP1 (phorbol-12-myristate-13-acetate-induced protein 1)
- PLAT (plasminogen activator, tissue type)
- SPARC (secreted protein acidic and cysteine rich)
- SPRY2 (sprouty RTK signaling antagonist 2)
- ARHGEF2 (Rho/Rac guanine nucleotide exchange factor 2)
- POPDC3 (popeye domain cAMP effector 3)
- EIF5 (eukaryotic translation initiation factor 5)
- PHLDA1 (pleckstrin homology like domain family A member 1)
- MARCKS (myristoylated alanine rich protein kinase C substrate)
- SDC1 (syndecan 1)
- DUSP6 (dual specificity phosphatase 6)
- LDLR (low density lipoprotein receptor)
- EREG (epiregulin)
- HBEGF (heparin binding EGF like growth factor)
- LUM (lumican)
- LAMB3 (laminin subunit beta 3)
- MICAL2 (microtubule associated monooxygenase, calponin and LIM domain containing 2)
- GLIPR1 (GLI pathogenesis related 1)
- MME (membrane metalloendopeptidase)
- BCHE (butyrylcholinesterase)
- CYP3A5 (cytochrome P450 family 3 subfamily A member 5)
- TFF3 (trefoil factor 3)
- SNAI2 (snail family transcriptional repressor 2)
- F2RL1 (F2R like trypsin receptor 1)
- HMGA2 (high mobility group AT-hook 2)
- PLAUR (plasminogen activator, urokinase receptor)
- FN1 (fibronectin 1)
- PRNP (prion protein (Kanno blood group))
- TYRP1 (tyrosinase related protein 1)
- CDH3 (cadherin 3)
- FZD1 (frizzled class receptor 1)
- FBN1 (fibrillin 1)
- PTPRO (protein tyrosine phosphatase receptor type O)
- IGF2BP3 (insulin like growth factor 2 mRNA binding protein 3)
